Gene set: GALR3 M617
Species: Homo sapiens
Database: Enrichr library LINCS L1000 Chem Pert Consensus Sigs
Set type: genes differentially expressed after treatment with a drug or compound
Resource: https://maayanlab.cloud/sigcom-lincs/#/Download

Up-regulated or higher (248):
ACTN1, GPRC5B, TOX3, CHIC2, CST3, GDPD5, GEM, BRD2, BTG2, BAD, STK39, HNMT, NUCB2, RETREG1, SIK1, BCL2A1, PSMB8, IFI44L, LRRFIP1, SLC3A2, SLC2A3, SORBS3, DDX10, MMP11, CXCL13,
BTG1, DNAJB9, RND3, PCLO, PSAP, RRP8, AZGP1, S100P, MEIS2, EGR1, MDK, QPCT, LMO2, UFM1, ZNF91, CLC, GK, BEX4, BRD4, JMJD6, PACSIN3, EREG, CEACAM1, FOSB, KRT15,
RAPGEF2, FRZB, DACH1, PYGB, ABAT, INTS6, ESD, ZNF395, JUN, EIF2S3, HMOX1, ATP2A2, PSMD10, ATF3, HSPB1, PRG2, NISCH, TBX3, THBS1, SLC2A10, IFIT1, POU2AF1, ID3, SRC, ELF1,
TCF7L2, KDM5D, BAMBI, CCDC92, TUBA1A, TIMP3, HOXA10, NTRK2, RTN2, MRPS31, EIF5A, MSMB, BZW2, DUSP1, GADD45A, CFLAR, DKK3, TPD52, ANKRD11, FZD5, FRMD4B, HERPUD1, PDPK1, RPS4Y1, IFI6,
THOC2, MEOX1, NFIL3, EIF1AY, MXRA5, LTF, LRRC17, LYZ, RORA, TCEAL9, ARMCX3, TIPARP, NEDD9, ECM1, GDF15, TIAM1, SAMSN1, WBP4, SPOCK1, PCK1, APOD, CPM, CEACAM6, NPIPA1, CGRRF1,
NPY1R, NPIPB3, CNN3, PPP1R15A, HSPA6, AGR2, ARMCX2, C1QA, SLC1A4, SORBS1, GRIA2, FNDC3A, CHORDC1, LRP4, GNAI2, DNM1L, HSPA1A, COL2A1, BST2, PCDH9, HHEX, ARID5B, CREG1, ZNF281, CLU,
EFNB2, SELE, TRIM2, COL4A6, AVPI1, ERGIC2, PSPC1, SCPEP1, SRSF3, NR4A1, GATA3, NRN1, NOTCH1, OLFML2B, AKAP12, SCGB1D2, HEY1, SDF2L1, TNFSF4, RGCC, DNAJB4, RRP12, PHF11, HILPDA, POPDC3,
KRT23, ARHGEF2, RGS2, STC2, SRGN, FKBP1B, MCL1, ZMIZ1, RSRC2, UGDH, DDIT4, HSPG2, CKAP4, IGFBP5, SCGB2A2, GSTT2, GPX1, BMP2, DDX3Y, ABCG1, CRELD2, BAG3, SHC1, EIF2AK3, FGL2,
PPM1H, PLXNA2, DEPP1, GFPT1, CHGB, CEACAM5, CRIP1, ATF4, CDC42EP3, FOS, TNNT1, CXCL14, RPL10, DDIT3, EAF2, CD69, TNS3, HSPH1, HOXB2, BMI1, DNAJB1, IFRD1, SSR3, CD40, CSPP1,
CXCL11, MS4A1, RLF, TENT5A, CXCL9, CTSG, HMGB1, DUSP6, ACTA1, TUBB2B, INTS13, PHLDA1, CASP2, GADD45B, PPP1R3C, SLC19A2, BPHL, PCOLCE2, TRA2B, DNAJA1, GLUL, LAMTOR3, GABRP

Down-regulated or lower (248):
ABCC4 ACSL5 ADGRE5 ADGRL2 AGT AHSP AK1 AK4 AKAP7 ALDH3B2 ALDH7A1 ALOX5 ANAPC2 APLP2 APOL1 APPBP2 ASB6 ASPM ASS1 ASXL2 AUTS2 AXIN1 B4GALT5 BCAP31 BRD3OS
BSPRY C3 CARMIL1 CASP1 CASP4 CCNB1 CD300A CD99 CDH1 CEMIP CHI3L1 CHL1 CHST1 CHST2 CIB1 CISD1 CIZ1 CLCA1 CLIC3 CNDP2 CPT1A CRYBG1 CX3CR1 CXCL8 DBI
DEFB1 DENND2D DPP4 DSG3 DSP DUSP22 ECPAS ECT2 ENDOG ENPP1 EPB41L4B EPB42 EPCAM F2RL1 FBP1 FBXW2 FCGBP FCMR FECH FGFBP1 FLT3 FPGS GAL GNA14 GPR107
HAPLN1 HAS1 HMGB3 HOMER1 HOPX HSDL2 IFI30 IFNGR1 IFRD2 IKBKE IL13RA1 IL27RA IL32 IL6 IMPA2 ITGB7 ITM2A ITM2C KANK2 KCNJ16 KCNK1 KCTD12 KIF14 KLHDC8A KLK10
KRT1 LAMC1 LAMP3 LAMP5 LBP LEPR LPCAT1 LPIN2 LSM5 LXN LYN LYPLA1 MAGEA3 MAGED1 MAMLD1 MAP3K5 MAPK9 MARCKS MATK MELK MRPS2 MUC4 NBL1 NDP NDRG1
NDUFA8 NECAP2 NELFB NELL2 NLGN4X NOTCH2 NPDC1 NR1H2 NUDT11 P3H2 PAEP PAPSS2 PBK PCP4 PDZK1IP1 PEG3 PFKP PI3 PIM1 PITPNC1 PKP1 PLA2G2A PLAAT4 PLAC8 PMPCA
PNP POLE2 POLE3 PRC1 PRDX2 PRF1 PRKDC PRPF4 PSD3 PSMB7 PTGIS PTPN4 RAB29 RAD23B RARRES2 RBM38 REEP1 REG1A REG3A RGS10 RHOBTB3 RNASET2 RPS6KA3 RRM2 S100A10
S100A2 S100A7 S100A8 SCAMP1 SCML2 SDHA SEC16A SELENBP1 SERPINA1 SERPINB4 SERPINE2 SERPINF1 SERPINI1 SET SKAP2 SLC12A7 SLC25A37 SLC27A3 SLC35A3 SLC35G2 SLC38A1 SLC39A8 SLC4A1 SLC4A4 SLC7A11
SLPI SMC1A SMURF2 SORD SORL1 SPAG4 SPON1 SPON2 SPRR1A SPRR2B SPTLC1 SPTSSA SQOR SRD5A1 SSBP1 SST STC1 STEAP1 STEAP3 STK10 STK17A STMN1 STOML2 TCTA TES
TFRC TM4SF1 TMEM43 TMOD1 TNFRSF11B TNFRSF1B TOR1B TPD52L1 TPK1 TRIM44 TRIP13 TRPV2 TSPAN5 TTC39A TUBB4B TUBB6 TXN UBAC1 UCHL1 VCAN XPO7 YES1 ZC3HAV1
